Organism: Homo sapiens
Source: Enrichr library LINCS L1000 CRISPR KO Consensus Sigs
Set type: genes differentially expressed after knockdown, knockout, mutation or overexpression of the named gene
Resource: https://maayanlab.cloud/sigcom-lincs/#/Download

Up-regulated or higher (242):
FST MAP1A CPB1 KDM5D ADD3 GREM1 NNMT SAMSN1 ZCCHC10 AP3S1 COXFA4 THBS1 APOBEC3G CD46 SERPINI1 CR2 SELENBP1 GCAT HTRA1 CP DOCK4 POLE2 PHLDA1 SLC38A6 HSD11B1
ADIRF LRRC15 SKP1 HMGN5 GUCY1B1 GNG10 HAT1 GRB7 NINJ2 AQP9 CCP110 MMP9 CDH11 ASNS PRKCI CNN3 EEF1E1 NDUFB6 HAUS3 CYP51A1 MEA1 PID1 METTL18 COL10A1 LYPLA1
NAT1 IFT25 SNAP25 RNF5 PLEKHF2 MAGOHB AHR CLGN LAPTM4B CD40 SAP30 AIMP1 VCAM1 PDGFC PSPH RTN1 PHF20 NPY1R HMGN3 SCML1 HMGCS1 MAT2B MAD2L1 RPA3 SV2B
SPAG16 SPP1 GLUL SYT1 ALOX5 BMP4 PPP1R3C ZNF395 ENPP4 INHBB SAR1B ADO MAT2A CD1E CEMIP GGH GOLPH3L TSPAN13 PRPS2 IFI30 NTS LST1 MED28 CHN1 CYP1B1
NSL1 STAB1 NMU TMEM106B GMPR CTBS ITGAV SPTSSA FPGT HILPDA MSMO1 ACTL6A NUSAP1 SC5D RCN2 FCGR2B EPHA4 LRRC17 RRAGA CNIH1 EFEMP1 SLC34A2 GPR37 SSBP2 MYBL1
ALCAM IGFBP2 NPY SRD5A1 BGN EVI2A ENPP1 RAPGEF5 TMED7 PENK LOX PRKAR2B CFB CHI3L1 ELOVL5 HK2 ADAM9 NEFH ARMCX6 LMO2 CLEC7A CYBRD1 TMEM165 CD1B UAP1
CBX3 PF4 RNASE1 KCNS3 HINT1 GJA1 ELN COMMD8 CYB5A EIF1AY SLBP SERPINE2 SIKE1 BIRC3 ASF1A IDO1 CETN2 PDCD10 ARNT2 BANK1 SOX9 PTGS2 TGFB1 ABCC4 THY1
FASTKD3 CSF2RB C1D PAN2 P4HA1 HOXD1 LSM6 CLU TMEM14B DNAJA3 PHTF2 RGL1 AKR7A2 GCA ZFP36L1 PCSK6 LYPD1 RGS4 SYBU GNMT PTPRC PLAAT4 AQP1 HPRT1 LSM5
CRIP2 SLC30A1 MICAL2 SNAP23 FTH1 TXNDC9 TIMM22 HMGN4 SKP2 CLC FGFR3 TDP2 NRGN CTNNAL1 EIF2AK1 COMP BCAM KAZN MGAT2 CDKN2C DCK CDH6 CHAC1 CD9 CD69
SELENOF TMSB15A TPSAB1 TNFAIP6 COL11A1 FRZB TMEM123 TSPAN8 METTL5 CDKN3 LPAR1 PECR ATF1 STK38L ZBTB18 IL1R1 CD300A

Down-regulated or lower (247):
PERP, MAGEA12, COL4A2, IRF8, KRT13, AFG3L2, WASHC4, CTSE, PDZK1IP1, AKR1B10, NRCAM, TRIM44, DSG1, ACADVL, TXNIP, MICAL1, MGP, AHCYL1, IFI16, SPRR1B, TGM2, TARBP1, SAMHD1, S100A8, CSNK1E,
CHRDL1, PRPF8, NT5E, USP9X, ZFP36L2, HSPA1A, RABEP2, PEG3, KYNU, CRCT1, HERC6, MYOF, KLF4, RASSF4, CLTB, CALML3, COL9A3, PSCA, CUX1, TM4SF20, ASAP2, CYBA, CLIP1, KLF6, ISG20,
ADGRE5, KRT6A, MVP, AACS, NEBL, SYNM, MTMR11, MMP12, SLURP1, FOSB, IL36G, PHIP, SFRP1, TGFBR3, CLCA2, CDKN1A, P2RX4, TNS3, KLK10, SPINK5, FNDC3B, COQ8A, REV3L, PALLD, NCAM1,
TIMP4, CDH3, KLK11, RBMS1, IFI27, CHST11, AHNAK, VLDLR, EPS8L2, FABP7, STON1, RASA4, TAOK3, PBX1, TMCC1, MLXIP, SPRR3, MAGEA6, COL4A6, OXTR, HSPB8, KLK13, S100A7, GNA11, SERPINA3,
BTG2, EDF1, FERMT1, TFF1, ABCG2, IL27RA, RHCG, SASH1, WNT4, CDH19, LPP, MMP1, INSR, PROCR, POLD4, GREB1, DSG3, TNFAIP3, PRAME, TNNC1, NID1, CA12, MAPKAPK2, CLIP4, NCOR2,
CALML5, ZNF185, IL32, MSX1, KRT16, MTUS1, MYO5A, DSC3, SETD5, KRT1, CCT3, AKAP8, YBX3, CRYAB, XPO7, MYO1E, SMTN, TRAF3IP2, MSRB2, RAB25, DLST, MAGEA3, KRT6B, SRC, ISG15,
STK10, IVL, CHD9, INAVA, DDX21, LAMC2, SETBP1, MYH11, ABLIM1, TRPM4, TMEM255A, HACD1, NPM1, GCNT3, HNRNPAB, SPRR1A, KRT15, MX1, NOP16, SERPINB3, ECPAS, EHBP1, TRIM16, MFAP5, TWF2,
PHYH, KLC1, COL15A1, LY6D, TP63, BTG1, LAMB3, ALDH3A1, FHL1, SVIL, CXCL12, SERPINB5, POSTN, FAM50A, MAP7, PTCH1, TMPRSS11E, PUM1, HSPB1, TBX3, GOLM1, TRIM29, KIF1C, MACF1, MGLL,
CTSZ, EIF4B, PRNP, TLR4, CASK, TCN1, PI3, BLNK, FGFBP1, ZFP36, AKAP12, PDE8B, SORBS1, PIM1, SPRR2B, EGR1, FMO1, PSMD11, PLD1, CDA, ALDH1A1, ADAMTS5, KRT14, FMO2, EEF1A2,
PRKCA, TACC2, DES, AREG, AP1S2, FCGBP, EDN3, TTC39A, PCNT, UBR5, CXCL5, LEFTY1, SERPINB7, ADAM10, LYPD3, SERPINB4, RPH3AL, SRPX, ITGA6, VNN1, USP13, IMPA2

Gene set: LIPF
